# CB-49-OG36_1uM

Organism: Homo sapiens
Source: Harmonizome dataset NIBR DRUG-seq U2OS MoA Box Gene Expression Profiles
Set type: drug perturbation
Association: gene-drug perturbation associations by differential expression of gene following drug perturbation
Measurement: gene expression by RNA-seq

Dose=1uM, N-((1S)-2-Amino-1-(2,4-dichlorobenzyl)ethyl)-5-(2-(methylamino)pyrimidin-4-YL)thiophene-2-carboxamide, PKA and AKT (a.k.a. PKB) targeting AKT1 (Novartis, 16043304)

Increased expression (48):
RPL23, C19orf33, CST3, HSPB1, S100A6, RPL13A, TMSB10, APRT, RPL31, YBX1, IER3, MT1E, RPL19, MYL2, PRAF2, GRN, RPSA, TNNT1, MYL12B, RPL28, BAX, TIMP1, RPL8, MORF4L2, NUPR1,
RHOC, FDXR, RHOB, LINC02762, RPS19, PSORS1C1, KRT34, MRPL13, PMEPA1, SNRPD2, GADD45B, TUBA1A, RRAS, MZT2A, RPS18, RHOG, SEMA4A, ACTR1B, PHLDA3, PHC2, CSNK1E, C12orf57, MINDY4

Decreased expression (9):
- RRM2 (ribonucleotide reductase regulatory subunit M2)
- JPT1 (Jupiter microtubule associated homolog 1)
- CENPM (centromere protein M)
- RBM3 (RNA binding motif protein 3)
- GSTM4 (glutathione S-transferase mu 4)
- MTHFD1 (methylenetetrahydrofolate dehydrogenase, cyclohydrolase and formyltetrahydrofolate synthetase 1)
- USP39 (ubiquitin specific peptidase 39)
- EIF3C (eukaryotic translation initiation factor 3 subunit C)
- BDH1 (3-hydroxybutyrate dehydrogenase 1)

Link: https://pubchem.ncbi.nlm.nih.gov/compound/16043304
